Organism: Homo sapiens
Source: Harmonizome dataset Tahoe Therapeutics Tahoe 100M Perturbation Atlas
Set type: drug perturbation
Association: gene-drug perturbation associations by differential expression of gene following drug perturbation
Measurement: gene expression by RNA-seq

Increased expression (100):
- FN1 (fibronectin 1)
- SPARC (secreted protein acidic and cysteine rich)
- MYH9 (myosin heavy chain 9)
- PABPC1 (poly(A) binding protein cytoplasmic 1)
- EEF1G (eukaryotic translation elongation factor 1 gamma)
- UGCG (UDP-glucose ceramide glucosyltransferase)
- NAV2 (neuron navigator 2)
- FLNA (filamin A)
- NAMPT (nicotinamide phosphoribosyltransferase)
- EEF2 (eukaryotic translation elongation factor 2)
- TGFBI (transforming growth factor beta induced)
- FTH1 (ferritin heavy chain 1)
- CCNL1 (cyclin L1)
- MSN (moesin)
- UBA6 (ubiquitin like modifier activating enzyme 6)
- ZNF292 (zinc finger protein 292)
- PGK1 (phosphoglycerate kinase 1)
- ICAM1 (intercellular adhesion molecule 1)
- TSC22D2 (TSC22 domain family member 2)
- RBM39 (RNA binding motif protein 39)
- RTN4 (reticulon 4)
- ITGB1 (integrin subunit beta 1)
- NONO (non-POU domain containing octamer binding)
- PCBP2 (poly(rC) binding protein 2)
- POTEF (POTE ankyrin domain family member F)
- HIF1A (hypoxia inducible factor 1 subunit alpha)
- TENT5A (terminal nucleotidyltransferase 5A)
- MKI67 (marker of proliferation Ki-67)
- VEGFA (vascular endothelial growth factor A)
- TOP2A (DNA topoisomerase II alpha)
- HELZ (helicase with zinc finger)
- ARRDC3 (arrestin domain containing 3)
- SPAG9 (sperm associated antigen 9)
- APLP2 (amyloid beta precursor like protein 2)
- FLNB (filamin B)
- CENPF (centromere protein F)
- FNDC3B (fibronectin type III domain containing 3B)
- HUWE1 (HECT, UBA and WWE domain containing E3 ubiquitin protein ligase 1)
- ZMIZ1 (zinc finger MIZ-type containing 1)
- RB1CC1 (RB1 inducible coiled-coil 1)
- FHIP1A (FHF complex subunit HOOK interacting protein 1A)
- SFTPA2 (surfactant protein A2)
- HNRNPA1 (heterogeneous nuclear ribonucleoprotein A1)
- GPRC5A (G protein-coupled receptor class C group 5 member A)
- HMGA1 (high mobility group AT-hook 1)
- ANLN (anillin, actin binding protein)
- GOLGA4 (golgin A4)
- UVRAG (UV radiation resistance associated)
- NUP58 (nucleoporin 58)
- POLR2A (RNA polymerase II subunit A)
- WTAP (WT1 associated protein)
- CADM1 (cell adhesion molecule 1)
- PKM (pyruvate kinase M1/2)
- SNX9 (sorting nexin 9)
- NUP153 (nucleoporin 153)
- ATP13A3 (ATPase 13A3)
- SERPINE1 (serpin family E member 1)
- THBS1 (thrombospondin 1)
- PTBP3 (polypyrimidine tract binding protein 3)
- CKAP5 (cytoskeleton associated protein 5)
- PHC3 (polyhomeotic homolog 3)
- MMP2 (matrix metallopeptidase 2)
- ERO1A (endoplasmic reticulum oxidoreductase 1 alpha)
- KMT2E (lysine methyltransferase 2E (inactive))
- KDM6A (lysine demethylase 6A)
- TXNRD1 (thioredoxin reductase 1)
- ADAM17 (ADAM metallopeptidase domain 17)
- TXNIP (thioredoxin interacting protein)
- FOSL1 (FOS like 1, AP-1 transcription factor subunit)
- CYLD (CYLD lysine 63 deubiquitinase)
- BRD2 (bromodomain containing 2)
- MLLT10 (MLLT10 histone lysine methyltransferase DOT1L cofactor)
- PRRC2C (proline rich coiled-coil 2C)
- RBPJ (recombination signal binding protein for immunoglobulin kappa J region)
- SRRM2 (serine/arginine repetitive matrix 2)
- ELL2 (elongation factor for RNA polymerase II 2)
- BCLAF1 (BCL2 associated transcription factor 1)
- RNF145 (ring finger protein 145)
- EIF4G2 (eukaryotic translation initiation factor 4 gamma 2)
- TNIP1 (TNFAIP3 interacting protein 1)
- CNOT1 (CCR4-NOT transcription complex subunit 1)
- KIF4A (kinesin family member 4A)
- TBK1 (TANK binding kinase 1)
- DSTN (destrin, actin depolymerizing factor)
- TENT4A (terminal nucleotidyltransferase 4A)
- FOXO3 (forkhead box O3)
- ZNF207 (zinc finger protein 207)
- NCKAP1 (NCK associated protein 1)
- ZFAND3 (zinc finger AN1-type containing 3)
- SRP54 (signal recognition particle 54)
- TMEM123 (transmembrane protein 123)
- CTNNB1 (catenin beta 1)
- ANXA5 (annexin A5)
- P4HB (prolyl 4-hydroxylase subunit beta)
- FXR1 (FMR1 autosomal homolog 1)
- MAP3K2 (mitogen-activated protein kinase kinase kinase 2)
- ECPAS (Ecm29 proteasome adaptor and scaffold)
- RAD23B (RAD23 nucleotide excision repair protein B)
- USP36 (ubiquitin specific peptidase 36)
- RPS2 (ribosomal protein S2)

Decreased expression (100):
- VIM (vimentin)
- IQCJ-SCHIP1 (IQCJ-SCHIP1 readthrough)
- GLIS3 (GLIS family zinc finger 3)
- AKAP12 (A-kinase anchoring protein 12)
- TPT1 (tumor protein, translationally-controlled 1)
- HMGA2 (high mobility group AT-hook 2)
- IER3 (immediate early response 3)
- HSPA5 (heat shock protein family A (Hsp70) member 5)
- CDH13 (cadherin 13)
- IGFBP3 (insulin like growth factor binding protein 3)
- AGAP1 (ArfGAP with GTPase domain, ankyrin repeat and PH domain 1)
- GBE1 (1,4-alpha-glucan branching enzyme 1)
- MAGI2 (membrane associated guanylate kinase, WW and PDZ domain containing 2)
- AHNAK (AHNAK nucleoprotein)
- DST (dystonin)
- BICC1 (BicC family RNA binding protein 1)
- HLA-B (major histocompatibility complex, class I, B)
- RAI14 (retinoic acid induced 14)
- TMSB10 (thymosin beta 10)
- PAPPA (pappalysin 1)
- TANC2 (tetratricopeptide repeat, ankyrin repeat and coiled-coil containing 2)
- HSP90B1 (heat shock protein 90 beta family member 1)
- ZSWIM6 (zinc finger SWIM-type containing 6)
- GRIN2A (glutamate ionotropic receptor NMDA type subunit 2A)
- VCL (vinculin)
- FRMD4A (FERM domain containing 4A)
- KCNMA1 (potassium calcium-activated channel subfamily M alpha 1)
- SQSTM1 (sequestosome 1)
- TMSB4X (thymosin beta 4 X-linked)
- SOD2 (superoxide dismutase 2)
- INTS6 (integrator complex subunit 6)
- CANX (calnexin)
- IMMP2L (inner mitochondrial membrane peptidase subunit 2)
- KYNU (kynureninase)
- ZMYND8 (zinc finger MYND-type containing 8)
- ZBTB38 (zinc finger and BTB domain containing 38)
- HLA-A (major histocompatibility complex, class I, A)
- VCAN (versican)
- SIPA1L1 (signal induced proliferation associated 1 like 1)
- HDAC9 (histone deacetylase 9)
- TMEM132D (transmembrane protein 132D)
- RPS24 (ribosomal protein S24)
- COL6A3 (collagen type VI alpha 3 chain)
- HLA-E (major histocompatibility complex, class I, E)
- MACF1 (microtubule actin crosslinking factor 1)
- AFF3 (ALF transcription elongation factor 3)
- EFNA5 (ephrin A5)
- PTPRK (protein tyrosine phosphatase receptor type K)
- MT2A (metallothionein 2A)
- GOLGB1 (golgin B1)
- BTG1 (BTG anti-proliferation factor 1)
- NHS (NHS actin remodeling regulator)
- ASPH (aspartate beta-hydroxylase)
- EGFR (epidermal growth factor receptor)
- DIAPH2 (diaphanous related formin 2)
- PDE10A (phosphodiesterase 10A)
- SOX5 (SRY-box transcription factor 5)
- EIF1 (eukaryotic translation initiation factor 1)
- ZBTB20 (zinc finger and BTB domain containing 20)
- IFIT3 (interferon induced protein with tetratricopeptide repeats 3)
- SP100 (SP100 nuclear body protein)
- FAM20C (FAM20C golgi associated secretory pathway kinase)
- EXT1 (exostosin glycosyltransferase 1)
- SLC38A1 (solute carrier family 38 member 1)
- FTL (ferritin light chain)
- INHBA (inhibin subunit beta A)
- RND3 (Rho family GTPase 3)
- NABP1 (nucleic acid binding protein 1)
- IFI16 (interferon gamma inducible protein 16)
- SDK1 (sidekick cell adhesion molecule 1)
- RBMS3 (RNA binding motif single stranded interacting protein 3)
- TBC1D22A (TBC1 domain family member 22A)
- COL5A1 (collagen type V alpha 1 chain)
- PLIN2 (perilipin 2)
- HERC4 (HECT and RLD domain containing E3 ubiquitin protein ligase 4)
- TNS3 (tensin 3)
- P4HA2 (prolyl 4-hydroxylase subunit alpha 2)
- ARFGAP3 (ARF GTPase activating protein 3)
- PHF3 (PHD finger protein 3)
- SMYD3 (SET and MYND domain containing 3)
- BASP1 (brain abundant membrane attached signal protein 1)
- BACE2 (beta-secretase 2)
- ATRX (ATRX chromatin remodeler)
- CXCL8 (C-X-C motif chemokine ligand 8)
- SAMD3 (sterile alpha motif domain containing 3)
- PNRC1 (proline rich nuclear receptor coactivator 1)
- SUPT3H (SPT3 homolog, SAGA and STAGA complex component)
- FBXL7 (F-box and leucine rich repeat protein 7)
- GFPT2 (glutamine--fructose-6-phosphate transaminase 2)
- ARHGAP22 (Rho GTPase activating protein 22)
- MBD5 (methyl-CpG binding domain protein 5)
- GNB1 (G protein subunit beta 1)
- GPC6 (glypican 6)
- ETS1 (ETS proto-oncogene 1, transcription factor)
- PITPNC1 (phosphatidylinositol transfer protein cytoplasmic 1)
- ADAM12 (ADAM metallopeptidase domain 12)
- BPTF (bromodomain PHD finger transcription factor)
- RBFOX1 (RNA binding fox-1 homolog 1)
- EHBP1 (EH domain binding protein 1)
- PALM2AKAP2 (PALM2 and AKAP2 fusion)

Gene set: Glycyrrhizic acid_SNU-423
Glycyrrhizic acid perturbation in SNU-423 cell line (Tahoe Therapeutics)
